Tnf Hfl Like Ra-Fls GSE145204 3
Homo sapiens, Enrichr library RNAseq Automatic GEO Signatures Human

Study: GSE145204
Set type: genes differentially expressed between conditions of a GEO RNA-seq study

Up-regulated or higher (250):
ABCE1 ACAP2 ADAMTS3 ADAMTS5 ADM2 AFAP1 AGPAT5 AK2 AKNA ALPL ANXA1 ANXA7 AP1AR AP3M2 AP4E1 ARFGEF3 ARHGAP26 ARHGEF2 ARPC5 ARRDC4 ASB1 ASNS ATF5 ATF6 ATP10D
BCAT1 BDNF BLTP3A BTF3L4 BYSL C11orf87 CCDC148 CCPG1 CCT2 CCT5 CCT6A CDC40 CDC42EP3 CDH2 CDH6 CEBPG CHAC1 CITED2 CLCN3 CLIP1 CLOCK CMKLR2 CMSS1 CNNM4 COA4
COL15A1 CPSF2 CPSF4 CRIM1 CSNK2A1 CTH CUL3 CWC22 DAPK1 DCAF13 DCPH1 DDIT3 DDIT4 DDX21 DLC1 DLEU1 DNAJA3 DTD1 EDEM1 EFNB2 EIF1AX EIF1B EIF2S2 EIF4A1 EIF4EBP1
EMC1 EPAS1 EPRS1 ESYT1 EXOSC6 EXOSC8 EZH2 FARSB FBN2 FGF2 FIBIN FKBP4 FLRT2 FRMPD4 FYRD1 G3BP2 GAPVD1 GARS1 GART GATA6 GBE1 GCLM GDF15 GDI1 GFPT1
GHITM GNL3 GOLGA2P7 GOT1 GPATCH4 GRPEL2 GTPBP2 GTPBP4 GUCY1A2 HAPLN1 HBS1L HEBP2 HEMK2 HLCS HNRNPK HOXD8 HSPA13 HSPA5 HSPA9 HSPD1 HUWE1 HYOU1 IARS1 IBTK KCTD15
KCTD16 KLHDC7B KPNA2 LARS1 LONP1 LURAP1L MARCHF4 MARS1 ME2 METAP2 MKNK2 MOCOS MRPL24 MSC MTHFD2 MTO1 MYC NARS1 NEK7 NFE2L1 NIBAN1 ODC1 ORMDL1 PA2G4 PAICS
PAPPA2 PBRM1 PCK2 PDCD11 PDE1C PHLDB2 PKP4 PLEKHB2 PMS1 PNPT1 PPIL6 PPP1R10 PPP1R15B PRELID3B PRMT3 PRMT5 PSAT1 PSMA4 PTPDC1 PTPRJ PTX3 PXDN RAB32 RABGGTB RAD50
RAN RAP1GDS1 RAPH1 RBM12 RFX2 RNF20 RNF41 RNF6 RPL26L1 RRP15 RTN4 SBDS SBDSP1 SCN8A SEH1L SESN2 SFXN4 SH2D4A SLC1A5 SLC22A15 SLC2A3 SLC31A1 SLC35F6 SLC38A1 SLC3A2
SLC7A1 SLC7A11 SLC7A5 SLFN5 SMG7 SNHG32 SORBS2 SRXN1 SSB STIP1 SUPT16H SUPV3L1 SYBU SYT7 TARS1 TCEA1 TEAD1 TENM3 TGFB2 TMEM267 TMEM47 TNFAIP6 TNFRSF10B TNPO1 TP53
TPD52L1 TRAPPC4 TRIB3 TRIM16 TRIM25 TRPA1 TRUB1 TSEN15 TSG101 TSN TUFT1 TXNIP TXNRD1 UBE2K UBIAD1 UGCG UNC5B VEGFA WARS1 WDR43 XPO1 XPO5 XPOT YARS1 ZNF770

Down-regulated or lower (250):
ABHD2, ACKR4, ADORA1, AKR1C1, AKR1C2, AKR1C3, ANGPT1, ANGPTL7, ANK1, ANKH, ANXA6, ARHGAP22, ARNT2, ASS1, BACE1, BTN3A2, BTN3A3, C11orf96, C14orf132, C1R, C3, CA12, CALR, CARHSP1, CCN3,
CCN4, CCN5, CD34, CD82, CD9, CDH11, CEMIP, CGNL1, CHDH, CHI3L1, CIT, CLCA2, CMKLR1, CNTNAP1, COLEC12, CPXM2, CSPG4, CTHRC1, CTSH, CTSK, CXCL12, CYB5R3, CYBRD1, DAPK2, DENND2A,
DEPTOR, DHCR24, DNM1, DPYSL3, ECM2, EEPD1, EFNA5, EMP2, ENPP1, EPHX1, ERAP2, ERCC6, FABP3, FADS2, FAM20A, FBLN1, FBXO32, FGD4, FGL2, FHOD1, FZD1, FZD4, FZD8, GALNT1, GALNT15,
GALNT5, GAS1, GBP1, GBP2, GDF5, GJA1, GLIS3, GLMP, GPNMB, GPR68, GPRC5B, GPX3, GSN, GSTM2, HACD4, HAPLN3, HCFC1R1, HECW2, HRH1, HTRA3, ID3, IGFBP5, IL11RA, IL17RD, IL1R1,
IL7, INMT, INSC, IRAG1, ISLR, ISM1, ITGB3, KAZALD1, KCNK2, KCNN4, KCTD12, KDELR3, KIAA1755, LARGE1, LEPR, LMOD1, LOXL4, LRIG1, MAB21L2, MAFB, MALL, MAN1C1, MAP3K14, MARCKSL1, MFAP4,
MGAT4B, MITF, MMP2, MTMR11, MXRA5, MXRA8, MYH10, MYLK, MYO10, MYO1E, MYOC, NAV2, NES, NET1, NHSL2, NIBAN2, NPC2, NTNG1, NXPH3, OAF, OLFML1, OLFML3, OMD, P3H3, PBXIP1,
PC, PCDHGC3, PDE7B, PDGFD, PDGFRA, PDPN, PDXK, PDZRN3, PIK3IP1, PKIG, PLA2G4A, PLA2R1, PLAT, PLCL1, PLPP1, PLPP3, PLXDC1, PLXDC2, POLR2A, PRELP, PRPH2, PRRX1, PRSS12, PSD4, PTCH2,
PTGDS, PTGER2, PTGES, RASL11A, RBPJ, RCAN2, RDH5, RECK, RFTN1, RGS4, RILP, RNASE4, RP1-152L7.5, RUNX1, S100A4, S1PR3, SCARA3, SCARA5, SCN1B, SCN3A, SCUBE3, SECTM1, SELENBP1, SELENOP, SEMA5A,
SEPTIN6, SERPINF1, SERPING1, SF3A2, SFRP1, SH3BP5, SH3RF2, SLC14A1, SLC16A2, SLC1A3, SLC22A17, SLC25A23, SLC2A12, SLC40A1, SLC6A6, SLC7A8, SLC9A9, SLIT3, SMOC1, SNED1, SOCS2, SOCS5, SOD2, SPTLC3, SRPX,
SSH3, ST3GAL5, STEAP4, STK17B, STON1, TCF19, TENM4, TGFBR3, THBS2, TJP2, TKT, TM4SF1, TMEM119, TMEM214, TMEM35A, TNFRSF1B, TSHZ2, TSPAN11, TTC7A, TTC9, UBA7, UROD, WIPF1, XG, ZCCHC14
